GSE115283 1 V 0 OXALIPLATIN MOUSE
Mus musculus, Enrichr library RummaGEO DrugPerturbations 2025

Study: GSE115283
Set type: genes differentially expressed after treatment with a drug or compound
Resource: https://rummageo.com/

Up-regulated or higher (43):
Abcc5, Akap8, AU040320, Calcoco1, Ccnl2, Dcaf8, Dgkd, Drc1, Faim2, Fam193b, Foxb1, Frmd3, Gpr15lg, Il1rapl1, Itpr2, Kat2a, Lamb3, Luc7l, Metap1d, Mettl8, Myb, Nfx1, Nlgn3, Pkd2l2, Prkca,
Tns1, Rbm5, Recql5, Rhbdd2, Rictor, Sgip1, Slc16a5, Slc27a5, Slc6a19, Ssh2, Thrap3, Trim26, Tubb2a, Tut7, Txk, Usp53, Zbtb40, Zcchc7

Down-regulated or lower (130):
Acadl, Acp1, Aimp1, Anp32e, Apip, Arnt2, Asb14, Atp10a, Atp5if1, Atp5pf, B3galnt1, B4galt5, Canx, Ccl1, Ccnb2, Cd70, Cd82, Cdc42se1, Cenpf, Cenph, Cenpn, Cenps, Chaf1b, Cibar1, Cisd1,
Ckap2l, Cks1b, Cmc2, Cmpk1, Cmpk2, Commd3, Cox5a, Coxfa4, Crcp, Creld2, Ddit4, Dek, Desi1, Dnajc2, Dusp14, Egfl7, Elp5, Epha8, Ermn, Etv4, Fbxo5, Fkbp2, Fuca2, Gabarapl1, Gars1,
Gins2, Gmnn, Gna15, Gpm6a, Gpr65, Gsap, Gsto1, H2az1, Has1, Haus4, Hint1, Hmgb2, Hmgn2, Hnrnpa1, Hpf1, Hsd17b12, Hsp90b1, Idh3a, Il18rap, Il20ra, Il2ra, Ilrun, Klk13, Klrk1, Lamc1,
Lamtor3, Layn, Lgals1, Lhpp, Lmna, Lrrc59, Manf, Midn, Mrpl18, Mrpl20, Mrpl27, Msc, Mtfr2, Naa50, Nucb1, Pcdhgc4, Pdia6, Pdzk1, Plekhf1, Ppib, Prdx1, Prom2, Prr11, Ptma, Rab11a,
Rac1, Reep5, Rfc4, Rps27l, Rsph1, Sdf2l1, Selenoh, Sgms2, Slc29a4, Slc2a10, Smim36, Smpd1, Sqle, Stk32c, Stmn1, Surf4, Syngr3, Tbc1d9, Tbx3, Tcp1, Tigd4, Ttc39c, Txn1, Uap1, Vcpkmt,
Vdac3, Vrk1, Wdr54, Wee1, Ywhae
